Organism: Homo sapiens
Source: Harmonizome dataset Tahoe Therapeutics Tahoe 100M Perturbation Atlas
Set type: drug perturbation
Association: gene-drug perturbation associations by differential expression of gene following drug perturbation
Measurement: gene expression by RNA-seq

Increased expression (100):
RPS6, EXT1, NAP1L1, CD44, SMURF2, PABPC1, MAP4K4, AKAP12, ITGA6, DST, TXNRD1, IGF2BP2, ETS1, KYNU, VCL, HAS2, BCAR3, RPS12, MAML2, CALD1, SLC2A3, KLF7, ERRFI1, PLOD2, MYO10,
ADAM19, HIVEP2, KTN1, PALM2AKAP2, RPL37A, ANKRD28, RND3, BPTF, DLC1, UGCG, DCBLD2, ATP13A3, RTN4, MED13, ZNF638, NAMPT, MCL1, NEDD4L, SPAG9, FRMD6, SLC38A2, PPFIBP1, ZC3HAV1, KPNA4, TXNIP,
NAV3, HNRNPU, RIGI, SCAF11, ELL2, PCBP2, CDK17, PHLDA1, RPLP1, MSN, RPS20, RUNX1, ENKUR, LIMA1, TSC22D2, CORO1C, YES1, JMJD1C, FNDC3B, LIMS1, WNK1, CMSS1, KLF6, CXCL8, SIK3,
ERBIN, PPP3CA, STAT3, TPR, OGT, SPRED2, PPP1R12A, MAP3K20, WWTR1, SMAD3, SH3RF1, ZFAND3, EIF5B, ITGB1, MYH9, MALT1, PHF14, ITGAV, SLMAP, NFAT5, WDR43, ASAP1, FLNB, MYO1E, PAWR

Decreased expression (100):
GAPDH, SLC8A1, PHACTR1, PRKG1, LSAMP, GPC6, EFNA5, CDH13, ASPH, SAMD3, TMSB10, ADAMTS6, KIAA1549L, RBMS3, KCNMA1, LDHA, NAV1, VIM, MMP12, KIAA1217, FTL, ANK3, ACTG1, ZNF804A, MAPKAP1,
NDRG1, HSPA5, PTPRG, ABL2, EGR1, RPL12, POTEF, AHNAK, ENO1, NTM, MACF1, CDK14, TPT1, CALM1, HSP90B1, TANC2, TAS2R14, MBD5, DTNA, FLNA, KDM4C, DGKI, ADAM32, SSR3, HMGA2,
ANXA2, ERO1A, LOC112694756, PTCHD4, C2CD2, SUPT3H, HSP90AB1, DPYD, RALY, FER, SOX5, PLEKHA5, RPL32, RPS5, DSCAM, PTPRD, ARHGAP18, VCAN, VEPH1, PLEC, AEBP2, SBF2, APBB2, TOP2A, P4HB,
RERE, CANX, PKM, RPL5, RPL19, KDM4B, TPI1, HNRNPA2B1, SYT9, MDM2, TRPS1, CENPF, DIAPH2, BRIP1, PHF3, PRR11, PTPRF, CD109, RASA3, RPL30, AGAP1, DIAPH3, MSR1, SRGAP1, PTK2

Gene list: Lenalidomide (hemihydrate)_LOX-IMVI
Lenalidomide (hemihydrate) perturbation in LOX-IMVI cell line (Tahoe Therapeutics)
